GSE184892 0 V 5 TREHALOSE HUMAN
Homo sapiens, Enrichr library RummaGEO DrugPerturbations 2025

Study: GSE184892
Set type: genes differentially expressed after treatment with a drug or compound
Resource: https://rummageo.com/

Up-regulated or higher (583):
ABCB4, ABCC10, ABHD6, ABR, ACBD3, ACD, ACO2, ACOT12, ACP5, ACSS2, ADCY8, AGBL5, AGFG2, AHNAK2, AIFM1, AK1, AKT1S1, AKT2, ALAS1, AMDHD2, ANGPT2, ANKH, ANKRD11, ANKRD29, ANO10,
ANXA1, ANXA4, ANXA7, AP2A1, AP2M1, AP3D1, AP5Z1, APLP1, APLP2, APOBEC3C, APP, ARHGAP1, ARHGAP21, ARHGEF3, ARMC9, ARMCX6, ARPC4-TTLL3, ARVCF, ASAH1, ASCC3, ATP13A1, ATP5F1E, ATP6AP1, ATP6V0A1, ATP6V0B,
ATP6V0C, ATP6V0D1, ATP6V0E1, ATP6V0E2, ATP6V1A, ATP6V1B2, ATP6V1C1, ATP6V1E1, ATP6V1F, ATP6V1H, B3GAT3, BAALC, BAG1, BAIAP2, BGN, BHLHE40, BLOC1S2, BMP2, BORCS6, BPGM, BRAT1, BROX, C19orf53, C2CD4B, CAB39L,
CAMK1, CAPN1, CAPN5, CAPNS1, CARMIL1, CARS2, CASTOR2, CC2D1B, CCDC9B, CCM2, CCN3, CD109, CD22, CD276, CD44, CD63, CDIP1, CDK5, CDPF1, CDR2L, CEP170B, CEP250, CHMP6, CHPF, CHPF2,
CHRM3, CIC, CIZ1, CKB, CLCN7, CLN3, CLPTM1L, CLTA, CLTC, CNRIP1, COBLL1, COLGALT2, COPRS, CORO1B, COX4I1, CPEB1, CPEB2, CPNE8, CPT1A, CRACD, CREB5, CRHBP, CRIP2, CRTAP, CSDC2,
CSTB, CTSD, CTSK, CTSZ, CTTN, CUL4A, CUL7, CXXC5, CYB5R3, CYGB, CYLD, CYP27C1, CYSTM1, DAB2IP, DACT3, DAG1, DAPK3, DCTN1, DDAH2, DDR1, DDX41, DEDD2, DGKZ, DHDDS, DHX38,
DIRAS1, DKK3, DLX2, DOCK3, DOP1B, DPP3, DRD2, DUSP14, DUSP18, DVL2, DYNC1H1, DYNC1LI1, DYNLT3, DYRK3, EGLN2, EHD3, EIF3C, ELFN2, ELOVL1, EMC10, EPHB1, EPHB2, EPS8L2, ERP29, ESRRA,
ESYT1, FAM171A2, FAM43B, FAM50A, FAM89B, FASTK, FAT3, FBXO2, FBXW5, FDX2, FDXR, FKBP8, FN3K, FNDC4, FNIP2, FOXF1, FOXQ1, FOXRED2, FRMD8, FUBP3, FURIN, FYCO1, FZD8, GAMT, GAP43,
GARS1, GBA1, GDF11, GDF15, GET3, GET4, GHITM, GIPC1, GLB1, GLIS2, GLOD4, GM2A, GNAS, GNB5, GNPTAB, GNS, GOLGA3, GOLGA4, GOLM2, GPC1, GPER1, GPRC5A, GPRC5C, GRN, GSE1,
GUK1, GZF1, H1-0, HAPSTR1, HCFC1R1, HECTD3, HEXB, HMGXB3, HPS1, HSD17B14, HSD3B7, HSPA9, HSPB8, ID1, ID2, ID4, IDH3G, IDS, IER5L, IGFBP6, INF2, INPPL1, IQCN, IQGAP1, IRF2BP2,
IRGQ, ISYNA1, ITM2C, ITPR3, JADE2, KALRN, KCNAB2, KCNC4, KDM1B, KIAA1549, KIF1C, KIF3C, KIF7, KLF7, KLHL21, KLLN, LAGE3, LAMP1, LARP1, LDLR, LDOC1, LGALS3, LIMK1, LMNA, LPCAT2,
LRFN4, LRP10, LRP3, LRPAP1, LSM10, LYPLA2, LZTS2, M6PR, MAN1B1, MAP1B, MAP1LC3B, MAP3K3, MAP4, MAPK3, MAPK8IP1, MAPKAPK3, MAPRE2, MCOLN3, MDGA1, MDM2, MED16, METRN, METRNL, MGAT4B, MGRN1,
MGST3, MIEN1, MIMS2, MINK1, MKNK2, MLLT11, MLST8, MMP1, MMP14, MMP16, MMP24OS, MPC2, MPRIP, MROH1, MRPL41, MRPS6, MTX1, MXD1, MYADM, MYH16, MYL9, MYO1E, MYOF, MYOM2, NAB2,
NAGK, NAGLU, NAGPA, NAPSA, NAV2, NCAPG, NCDN, NCR3LG1, NDUFB2, NDUFB7, NIPAL3, NOG, NOMO3, NOTUM, NR0B1, NR1D1, NR1D2, NRIP3, NT5DC3, NTAN1, NUDCD3, NUDT14, NXN, OAF, ORAI3,
OSTM1, PACS1, PARD6G, PCDHB16, PCDHGB4, PCDHGC5, PCYT1A, PCYT2, PDXDC1, PEA15, PEBP1, PEG3, PELO, PENK, PEPD, PER3, PEX26, PFKFB2, PFKM, PGAP6, PGM2L1, PHETA1, PHF1, PHKB, PHPT1,
PI4K2A, PI4KA, PIGG, PIK3R3, PINK1, PIP4K2A, PIP4K2C, PIP4P1, PIP5K1C, PITX1, PLA2G15, PLCD1, PLD6, PLEC, PLEKHB2, PLEKHM2, PLEKHO1, PLK3, PLOD3, PLS3, PLXNA3, PLXNB2, PNMA1, PNMA6A, PNPO,
PPIP5K1, PPP1R18, PPP1R37, PPP1R9B, PPP2R1A, PPP2R5B, PRAG1, PRDX5, PRKD2, PRMT2IP, PRPSAP2, PRRX1, PRSS23, PRSS35, PRXL2A, PSG5, PSKH1, PSMC2, PTRHD1, PWWP2B, RAB11FIP5, RAB5C, RAB7A, RABEP2, RABIF,
RAP2B, RASA4, RBM19, RBM24, RCAN3, RCBTB1, RENBP, RET, REXO2, RGS4, RHBDF1, RICTOR, RIPOR1, RNASEH1, RNASEK, RND3, RNF103-CHMP3, RNF14, RNF187, RNF6, RPS6KB2, RRAGC, RRAGD, RTL8A, RTL8C,
RTN4, RUBCN, RUSC2, SAMD4B, SAP18, SC5D, SCAF1, SCFD2, SDF4, SEC61A1, SEMA4F, SERTAD1, SERTAD2, SERTAD3, SFXN3, SH2D5, SHC2, SIRT7, SLC16A13, SLC16A2, SLC1A2, SLC25A4, SLC27A4, SLC35B2, SLC35C1,
SLC35E4, SLC38A12, SLC44A2, SLC61A1, SLC9B2, SMAD7, SMG5, SMIM32, SNAPC3, SNF8, SNTA1, SNX17, SNX8, SOX9, SPATA18, SPHK2, SPNS1, SPON2, SPRING1, SPRYD3, SPRYD4, SPTBN1, STARD10, STBD1, STK10,
STX10, STX4, SUPT5H, SYNM, SYT12, TAC1, TACC2, TANGO2, TAX1BP3, TBC1D17, TBC1D2, TBC1D9B, TGFB1, TGFBI, THBS3, TIPARP, TKFC, TLL2, TMBIM1, TMEM120A, TMEM131, TMEM219, TMEM25, TMEM250, TMEM255B,
TMEM38B, TMEM63B, TMOD2, TMPRSS4, TMX4, TNFRSF10C, TNFSF9, TNRC6B, TOB1, TOMM6, TPGS1, TRAPPC2L, TRERF1, TRIAP1, TRIM3, TRIP6, TRPV2, TRUB2, TSPAN10, TSPYL1, TSR3, TUBA1A, TUBB2A, TUBB3, TUSC2,
TXN2, UAP1L1, UBAP2L, UBXN6, ULK3, UQCC5, USF2, USP36, VAC14, VAMP1, VAT1, VEGFB, VGF, VPS18, VPS26C, VPS33A, VPS37B, VPS53, WASHC2A, WBP2, WDR47, WDR6, WDR81, WEE1, WFDC1,
WHRN, WSB2, YIPF2, ZBTB7B, ZCCHC14, ZFYVE26, ZNF385A, ZNF526

Down-regulated or lower (1571):
A3GALT2, AAR2, AASDHPPT, AASS, ABAT, ABCA4, ABCA5, ABCA6, ABCB6, ABCC3, ABCD4, ABHD13, ABI2, ABL1, ACE, ACER3, ACKR3, ACKR4, ACO1, ACSL1, ACSL5, ACSM6, ACSS1, ACTR6, ADAM28,
ADAM33, ADAMDEC1, ADAMTS12, ADAMTS2, ADAMTS4, ADAMTS9, ADAMTSL4, ADAR, ADCY8, ADGRA2, ADGRD1, ADM, ADPGK, AEBP1, AFF1, AGER, AGFG1, AHCTF1, AHCYL1, AIFM2, AIMP1, AIRIM, AKAP17A, AKAP7, ALDH16A1,
ALDH1B1, ALDH1L2, ALDH6A1, ALG10B, ALG5, ALG6, ALOX15B, ALPK1, AMER1, AMOTL2, AMT, ANAPC10, ANGEL1, ANGPT1, ANKMY1, ANP32B, AP4B1, AP4S1, APCDD1, APLF, APOBEC3D, APOL1, APOL3, APOL6, APOLD1,
APPL1, AQR, ARB2A, AREG, ARHGAP42, ARHGEF19, ARHGEF25, ARHGEF5, ARID1A, ARID2, ARID4B, ARID5B, ARL13B, ARL14EP, ARL6, ARMC8, ARPIN-AP3S2, ARRDC2, ARRDC4, ASB7, ASB9, ASDURF, ASMTL, ASS1, ASTN1,
ASXL1, ATG5, ATL1, ATP11B, ATP11C, ATP6V0A2, ATP8B3, ATRN, AUTS2, AVIL, AZIN2, B2M, B4GALT1, BACC1, BACE2, BARX2, BBS12, BBX, BCL11A, BCL3, BDH1, BIRC2, BIRC3, BIVM, BKGD,
BLMH, BMP1, BMP2K, BMPER, BOC, BRD1, BRD3, BRD8, BRINP2, BRIX1, BRMS1L, BRSK1, BRWD1, BST2, BTN3A1, BTN3A2, BTN3A3, BUD13, C17orf113, C19orf44, C1orf141, C1orf198, C1orf21, C1orf52, C1orf87,
C1QTNF1, C1QTNF6, C1R, C1RL, C1S, C2CD5, C3, C3orf62, C4orf17, C5, C5orf15, C5orf22, C6orf62, CA4, CA5B, CACNG7, CADPS2, CALML5, CAND1, CAPN3, CASC3, CASD1, CASP1, CASP10, CASP3,
CASP4, CASP7, CASP8, CASP8AP2, CBLL1, CBLN3, CCDC117, CCDC134, CCDC14, CCDC152, CCDC57, CCL11, CCL2, CCL8, CCN4, CCNB1IP1, CCNC, CCND2, CCNI, CCNJ, CCP110, CCR7, CD163L1, CD28, CD40,
CD7, CD74, CDAN1, CDC23, CDC40, CDC42EP1, CDH22, CDHR3, CDK14, CDK5RAP2, CDK6, CDKL5, CDKN2A, CDKN2C, CDX1, CEBPA, CEBPB, CEBPD, CEBPZ, CELF1, CENPC, CEP192, CEP20, CEP350, CEP44,
CEP57, CEP57L1, CEP63, CEP70, CEP97, CETN3, CFAP251, CFAP300, CFAP418, CFAP44, CFAP69, CFB, CFH, CFLAR, CGGBP1, CH25H, CHAMP1, CHCHD7, CHD7, CHEK2, CHI3L1, CHIC2, CHKB, CHRAC1, CHST15,
CHST7, CHSY3, CHURC1, CIDEB, CIMAP1A, CIMAP1B, CIRSR, CLASRP, CLCC1, CLDND1, CLEC11A, CLEC12A, CLEC1B, CLIC4, CLIC5, CLIC6, CLTCL1, CNBP, CNIH4, CNN2, CNOT2, CNOT6L, CNRIP1, CNTLN, CNTNAP1,
CNTRL, COG3, COL18A1, COL23A1, COL27A1, COL3A1, COL4A1, COL4A2, COL4A4, COL5A3, COL6A1, COPS2, COQ8B, CORIN, CPED1, CPM, CPNE3, CPSF7, CRABP1, CRCP, CREB1, CREBZF, CREG1, CRKL, CRMP1,
CRYBG1, CSF1, CSNK2A2, CST3, CTDSP2, CTDSPL, CTDSPL2, CTSC, CTSE, CTSO, CTSS, CTXND1, CUL1, CUL5, CUTC, CUX1, CWC22, CWF19L2, CXCL12, CXCL13, CXCL2, CXCL3, CXorf38, CYB5A, CYP19A1,
CYP24A1, CYP27A1, CYP7B1, CZIB, DCAF12, DCAF16, DCLRE1C, DCN, DCP1A, DCP2, DCUN1D1, DCUN1D2, DDAH1, DDIT4, DDR2, DDX20, DDX39B, DDX47, DDX50, DDX51, DDX60, DELE1, DENND2A, DENND2B, DENND2D,
DENND4A, DENND5A, DENND5B, DENND6A, DERPC, DHTKD1, DHX29, DHX36, DIAPH2, DIRAS3, DISC1, DMXL2, DNAJB1, DNAJB4, DNAJC15, DNAJC3, DNAL4, DNMBP, DNMT3A, DOCK4, DPP8, DPY19L1, DPY19L3, DPYS, DRAM2,
DSG1, DTNA, DTWD1, DTX3L, DTX4, DZIP1, EBF4, EBLN2, ECPAS, EDNRA, EDNRB, EEF1A1, EEF2, EFEMP1, EFEMP2, EFHC1, EGFL8, EGFR, EIF2A, EIF2AK2, EIF2S3, EIF3E, EIF3M, EIF4B, EIF5,
ELF2, ELMOD3, ELOA, ELOVL2, ELP4, EMID1, EMP2, ENC1, ENGASE, ENKD1, ENPP1, EOGT, EPB41L2, EPB41L5, EPS8, EPSTI1, ERAP1, ERAP2, ERCC6L2, ERCC8, ERI2, ERO1B, ERP44, ESCO1, ETAA1,
ETS1, ETV6, ETV7, EVC, EVC2, EVI5, FABP7, FAM110B, FAM111A, FAM193B, FAM20A, FAM20C, FAM234B, FAM3C, FAM76B, FAM89A, FANCM, FASTKD3, FAT4, FBLN1, FBLN7, FBXL5, FBXO9, FERMT2, FGD3,
FGD4, FGF12, FGF17, FGF7, FGFR1, FKBP5, FKBP7, FLT3LG, FMO1, FMOD, FNBP4, FNDC3A, FNTA, FOXC1, FPGT, FRAT1, FRAT2, FSAF1, FSIP1, FSTL1, FSTL3, FUBP1, FUT4, FUT8, FXYD3,
FYN, FYTTD1, G2E3, GABBR1, GABPA, GAS1, GBE1, GBP1, GBP2, GCC2, GCH1, GCNT1, GDNF, GEN1, GGCT, GGT5, GIMAP2, GINM1, GJD3, GK5, GLIPR1L1, GLMN, GLT8D1, GMIP, GNAO1,
GOLGA7, GOLGA8A, GOLPH3, GOPC, GORAB, GPAM, GPBP1, GPC3, GPM6B, GPR176, GPR45, GRAMD2B, GRHL2, GRIA1, GRK5, GSDMB, GSDMC, GSDMD, GSTK1, GSTM1, GTF2E1, GTF3C4, GUCY1A1, GUCY1B1, GUSB,
GVQW3, H3-3B, H3C7, HADH, HAPLN3, HAUS3, HAVCR2, HCK, HDAC10, HDAC4, HDAC6, HDAC7, HDHD2, HECW2, HEG1, HELB, HELZ2, HERC6, HERPUD1, HEXD, HEYL, HFE, HIF1A, HIVEP2, HLA-A,
HLA-B, HLA-E, HLA-F, HMBOX1, HMG20A, HNMT, HNRNPA0, HNRNPA1, HNRNPH1, HOXA5, HOXC11, HOXD11, HPD, HS2ST1, HS6ST1, HSBP1L1, HSD17B11, HSF2, HSPA1A, HSPA1B, HSPA2, HSPA6, HSPG2, HTR2A, HYCC1,
HYCC2, ICAM1, ICE1, ICE2, IDH2, IFI16, IFI35, IFI44, IFI44L, IFI6, IFIH1, IFIT1, IFIT3, IFITM1, IFITM2, IFITM3, IFNAR1, IFNAR2, IFNGR1, IFNGR2, IFT57, IFT74, IFT80, IGDCC4, IGF2,
IGF2BP2, IGFBP2, IGFBP4, IGIP, IGSF3, IHO1, IKZF2, IL10RB, IL13RA1, IL15, IL15RA, IL18BP, IL18R1, IL1R1, IL1R2, IL1RAP, IL32, IL33R, IL36R, IL6, IL6ST, ING4, INSR, INTS10, INTS6,
INTS8, INTU, INVS, IP6K3, IPO8, IRAK3, IRF2, IRF7, IRX6, ISOC1, ITGA1, ITGAV, ITGB8, ITM2C, ITSN1, JADE1, JAG1, JAGN1, JAK1, JCAD, JPH2, JRK, KANK4, KANSL2, KANSL3,
KBTBD6, KCNAB1, KCNAB3, KCND1, KCTD15, KCTD20, KCTD21, KCTD3, KDM1A, KDR, KIAA0753, KIAA0825, KIF13B, KIF27, KIZ, KLF5, KLHL23, KLHL25, KLHL42, KLHL8, KMT5B, KMT5C, KRABD4, KRABD5, KREMEN1,
KRI1, KRT1, KRT4, KRT6C, LACC1, LAD1, LAMC3, LANCL1, LANCL3, LBP, LBR, LCAT, LCLAT1, LCORL, LEPROT, LETMD1, LGALS3BP, LGALS7B, LHFPL6, LIAS, LIMA1, LIN54, LIN7A, LIN9, LIPE,
LLGL1, LMO4, LNX1, LOXL1, LOXL3, LOXL4, LPAR1, LPAR2, LPCAT3, LRIF1, LRRC38, LRRC49, LRRC8B, LRRCC1, LRRK1, LRRK2, LSM14A, LSM6, LSM8, LTBP4, LTN1, LUC7L, LVRN, LXN, LY75-CD302,
LYRM7, M1AP, MAK16, MAL2, MAML1, MAML2, MAMLD1, MAN1A1, MAN1A2, MAN2A1, MAN2B1, MANEA, MAP1LC3A, MAP2K6, MAP3K1, MAP3K4, MAP3K7, MAP3K8, MAP4K3, MAP7, MAPK14, MAPK8IP3, MARCHF10, MB21D2, MBD4,
MBD6, MCEE, MCF2, MCM9, MCMBP, MCOLN2, MCPH1, MDM4, MED30, MEDAG, MEIS1, MEIS3, MELTF, MEOX2, MESD, METTL16, METTL18, MFAP3, MIA3, MIB1, MICALL2, MIER1, MIER3, MIS18BP1, MKKS,
MKRN2, MLLT3, MLLT6, MMD, MMP12, MMP19, MOB1A, MOB3B, MOB3C, MOCOS, MOGAT1, MON1B, MORF4L2, MPHOSPH9, MPLKIP, MRE11, MRPL13, MRPS27, MRPS31, MSH3, MSH6, MSX2, MT1E, MT1G, MT1M,
MT1X, MTERF1, MTERF3, MTF2, MTMR1, MTSS1, MTX3, MUC15, MUSK, MX1, MX2, MYC, MYO15B, MYO1D, MYSM1, N4BP2, NAA16, NAA20, NAALADL2, NACA, NADK2, NAIP, NAMPT, NAP1L1, NAXD,
NBPF26, NBPF3, NBPF8, NCK1, NCOA7, NDRG1, NECAB1, NEDD1, NEK9, NEMP2, NEXN, NFIL3, NFKB1, NFKB2, NFKBIA, NFKBID, NFKBIE, NFKBIZ, NFRKB, NFXL1, NID2, NIFK, NIPSNAP3B, NKAPD1, NKD2,
NLGN2, NLGN4Y, NLRP4, NMI, NMT2, NNMT, NOB1, NOL11, NOLC1, NOP53, NOVA1, NPAS2, NPIPB11, NPRL3, NPTX2, NPY4R2, NR1H3, NR4A3, NRARP, NRCAM, NRF1, NRP2, NSA2, NSUN6, NT5C1B-RDH14,
NT5C2, NTF4, NTN1, NUAK2, NUB1, NUCKS1, NUDT21, NUDT3, NUFIP2, NUP153, NUP160, NUP54, OAS1, OAS2, OAS3, OBI1, OCA2, ODAD2, ODF2L, OLFML1, OPLAH, OPN3, OR2C1, OR2I1, ORMDL3,
OSBPL5, OSMR, OSTC, OTUD4, OTULIN, P4HA1, PABPC1, PAN3, PAPOLG, PAPPA, PAPSS2, PAQR7, PAQR8, PARP1, PARP12, PARP14, PARP8, PARP9, PATZ1, PAXIP1, PBX2, PBX4, PCBP3, PCCA, PCDHA4,
PCED1A, PCGF5, PCNX1, PDCD1LG2, PDCD7, PDE4A, PDE4B, PDE7B, PDGFRA, PDLIM1, PDPN, PDS5B, PDZD4, PDZD8, PDZRN3, PEX5, PF4V1, PGGHG, PGGT1B, PHC2, PHETA2, PHF10, PHF11, PHF20, PHIP,
PHKA2, PHLDB2, PHYHD1, PHYKPL, PIAS1, PIBF1, PID1, PIGV, PIH1D1, PIK3C2A, PIK3C3, PILRB, PIR, PISD, PLA2R1, PLAAT4, PLCL2, PLEKHA2, PLEKHA4, PLEKHG2, PLEKHG4B, PLEKHO2, PLSCR1, PM20D1, PMEPA1,
PML, PMM2, PMP22, PNPLA2, PNPLA8, PNRC2, POGLUT2, POGLUT3, POGZ, POLD3, POLM, POLR1B, POLR1D, POLR1E, POLR1H, POLR3GL, POPDC1, POT1, POU2F1, PPAN-P2RY11, PPFIBP2, PPHLN1, PPIG, PPL, PPM1K,
PPP2R5D, PPP3CA, PPP4R1, PPP4R2, PPP4R3B, PPP6C, PRCP, PRICKLE1, PRIMPOL, PRKAG2, PRKCH, PRKD1, PRKD3, PRKRIP1, PRL, PRMT6, PROC, PROK1, PRP4K, PRPF38A, PRPF39, PRRT2, PSEN1, PSMB10, PSMB9,
PSME1, PSME2, PTBP2, PTCD3, PTER, PTGER2, PTGIR, PTGIS, PTGS2, PTN, PTPN12, PTPN18, PTPN2, PTPRD, PTTG1IP, PUM2, PUS7L, PWWP2A, PXMP2, PYROXD2, QKI, QSER1, QTMAN, QTRT2, R3HCC1L,
R3HDM4, RAB11FIP1, RAB13, RAB20, RAB27A, RAB28, RAB33B, RAB36, RAB8B, RABL3, RAD52, RAI14, RAMP1, RANBP17, RAPGEF5, RAPH1, RARB, RARRES1, RARRES2, RASL10B, RASSF4, RBAK-RBAKDN, RBBP6, RBIS, RBL2,
RBM17, RBM26, RBM39, RBM5, RBM6, RBMXL1, RCAN1, RDH14, RDX, REL, RELB, RELL1, REV1, RFT1, RFX3, RFX7, RGCC, RGS18, RHBDL3, RHOH, RHOQ, RHOU, RIC8B, RIMKLB, RIOK1,
RIPK1, RIPK3, RIPOR2, RIPOR3, RLIG1, RMI1, RMND5A, RMP64, RNASE2, RNASE3, RNASEH2B, RNASEL, RNF138, RNF141, RNF217, RPIA, RPL10A, RPL11, RPL12, RPL13A, RPL14, RPL15, RPL18A, RPL21, RPL22,
RPL23, RPL26, RPL29, RPL3, RPL31, RPL32, RPL34, RPL37, RPL38, RPL39, RPL4, RPL5, RPL7, RPLP0, RPRD1B, RPS12, RPS13, RPS15A, RPS20, RPS23, RPS24, RPS25, RPS27, RPS27A, RPS3A,
RPS4X, RPS4Y1, RPS6, RPS6KA2, RPS6KA3, RPS6KB1, RPS8, RPS9, RRAS2, RSBN1L, RSF1, RSL1D1, RSL24D1, RTF1, RUNX2, RWDD2B, S1PR3, SAA4, SAFB, SALL2, SAMD5, SAR1A, SASS6, SAV1, SBF2,
SBNO2, SCAF4, SCAF8, SCAI, SCARA3, SCD5, SCEL, SCO2, SCYL3, SDC4, SEC14L3, SEC14L5, SEC22A, SEC22B, SEC24A, SEC24D, SEC62, SEC63, SELENOF, SELENOM, SELENON, SEMA3F, SEMA4A, SEMA4C, SEMA4D,
SEPSECS, SERPINA3, SERPINB10, SERPINB9, SERPINF1, SERPINH1, SESTD1, SETD2, SETD5, SF1, SF3A1, SGCE, SGMS2, SH2D3A, SH3BP2, SH3GL3, SH3RF3, SHISA9, SHOX, SHOX2, SHQ1, SIM1, SIMC1, SIN3A, SIRAL2,
SIX5, SKOR1, SKOR2, SLC10A7, SLC11A2, SLC13A3, SLC15A3, SLC16A7, SLC17A7, SLC18B1, SLC19A1, SLC1A3, SLC22A10, SLC24A3, SLC25A28, SLC25A36, SLC25A37, SLC27A1, SLC2A10, SLC39A8, SLC45A4, SLC51B, SLFN11, SLFN13, SMAD3,
SMAD4, SMARCA5, SMARCD2, SMC5, SMC6, SMCHD1, SMIM1, SMIM13, SNAP23, SNRNP48, SNRNP70, SNTB1, SNW1, SNX4, SNX5, SOD2, SORCS2, SORT1, SOWAHD, SOX13, SP3, SP4, SPATS2, SPCS2, SPIDR,
SPON1, SPOPL, SPRR1A, SPTSSA, SQOR, SREK1, SREK1IP1, SRGAP2C, SRGN, SRPX, SRPX2, SRRM2, SRSF11, SRSF6, SSB, STARD13, STARD5, STAT1, STAT5A, STAT5B, STEAP4, STK24, STOX1, STX17, STX8,
SUB1, SUPT3H, SYCP2, SYNGAP1, SYT12, TAB2, TAF1D, TAF1L, TAF4B, TAF8, TAF9B, TANC2, TANK, TASOR, TASP1, TBC1D31, TBCCD1, TBL1X, TBL2, TCEANC2, TCTN1, TDRD10, TELO2, TENT5B, TESK2,
TFDP2, TFPI, TGFB3, TGFBR1, TGFBR2, TGIF2, TGM2, THADA, THAP12, THBS1, THBS2, THBS4, THG1L, THOC1, THOC2, THUMPD1, TIA1, TIAL1, TIAM2, TIFA, TIGD2, TIPE3, TIPRL, TLE2, TM6SF2,
TM9SF3, TMCO6, TMED5, TMED7-TICAM2, TMEM109, TMEM128, TMEM165, TMEM167B, TMEM168, TMEM176A, TMEM176B, TMEM184C, TMEM205, TMEM254, TMEM263, TMEM35B, TMEM39B, TMEM45A, TMEM67, TMEM92, TMT1A, TMTC1, TMTC4, TMX1, TNFAIP3,
TNFAIP6, TNFAIP8, TNFRSF1B, TNFSF14, TNRC6A, TNS1, TOMM7, TOMM70, TOP2B, TP53I11, TPR, TPST1, TPT1, TRA2A, TRA2B, TRABD2B, TRAF1, TRAF3, TRAPPC11, TRIM16, TRIM22, TRIM44, TRIM52, TRIM56, TRIM61,
TRIP10, TRIQK, TRMT13, TRMT5, TSEN2, TSHZ3, TSLIG3B, TTC17, TTC23, TTC39B, TTC39C, TTC7A, TTF1, TUBG2, TUBGCP6, TUT4, TUT7, TWIST2, TXNDC12, TXNRD3, U2SURP, UBA7, UBD, UBE2E1, UBE2J1,
UBE2L6, UBE2V1, UBL4B, UBXN2A, UGCG, UGP2, UNC119B, UPF2, USP13, USP28, USP43, USP46, USP49, USP53, USPL1, UTP23, UTP6, UXT, VANGL1, VAPA, VAPB, VCF2, VGLL3, VHL, VPS37C,
VPS54, WAC, WAPL, WASF1, WBP11, WDCP, WDR33, WDR35, WDR36, WDR45B, WDR48, WDR75, WDR89, WDR90, WFDC2, WIPI1, WLS, WNT5A, WRN, WSB1, WTAP, XAF1, XBP1, XRN2, YEATS2,
YME1L1, YPEL2, YY1, YY1AP1, ZBED1, ZBED6, ZBTB14, ZBTB26, ZBTB33, ZC3H11A, ZC3H12C, ZC3H6, ZC3HAV1, ZCCHC10, ZCCHC8, ZDHHC20, ZDHHC9, ZEB2, ZFAND1, ZFP3, ZFP36L2, ZFR2, ZKSCAN4, ZMYM1, ZMYM4,
ZNF100, ZNF107, ZNF133, ZNF146, ZNF148, ZNF180, ZNF184, ZNF197, ZNF212, ZNF214, ZNF22, ZNF24, ZNF254, ZNF26, ZNF273, ZNF276, ZNF277, ZNF280D, ZNF285, ZNF286A, ZNF292, ZNF3, ZNF317, ZNF333, ZNF343,
ZNF354A, ZNF354B, ZNF354C, ZNF367, ZNF430, ZNF431, ZNF432, ZNF445, ZNF45, ZNF469, ZNF486, ZNF493, ZNF496, ZNF503, ZNF507, ZNF510, ZNF514, ZNF555, ZNF609, ZNF614, ZNF619, ZNF644, ZNF649, ZNF658, ZNF678,
ZNF692, ZNF7, ZNF700, ZNF701, ZNF717, ZNF740, ZNF761, ZNF782, ZNF785, ZNF792, ZNF8, ZNF800, ZNF813, ZNF83, ZNF875, ZP4, ZRANB1, ZRANB3, ZSCAN32, ZSWIM4, ZZZ3
